Set: Hexestrol
Species: Homo sapiens
Database: Enrichr library LINCS L1000 Chem Pert Consensus Sigs
Set type: genes differentially expressed after treatment with a drug or compound
Resource: https://maayanlab.cloud/sigcom-lincs/#/Download

Up-regulated or higher (249):
DEFB1, LEPROTL1, ALDH5A1, ENC1, NPDC1, FBP1, ASCL1, MSMB, CH25H, RBM47, POU4F1, C1GALT1, BUB1, TPM4, EIF3M, GALNT11, BHLHE41, TICAM1, CX3CL1, PRSS21, PCYOX1, SEMA4D, TCIM, TBCD, MPP1,
MSRB2, GP1BB, ZC2HC1A, MOAP1, NT5E, HSD17B11, AGR2, EML4, INAVA, ASAH1, GNG11, TP53, SORBS2, MAGED1, SLC3A1, ID4, E2F5, MRPS16, ELF5, FOLR1, AOC1, JAK1, PRKAG2, LAMP3, CSGALNACT1,
SLC4A4, TARP, PKP4, RAMP1, CBR4, APLP2, NNMT, HOXB6, ACSM3, SIPA1L1, DNMBP, CPNE3, IRS1, PAPPA, HNRNPA3, CIT, STUB1, SPAG1, UPK3B, KLK2, LGR4, SCRIB, CLIP2, NT5C2, FJX1,
SMS, CD38, EXOC7, CASP10, GPX3, DLD, SLC1A1, CTSZ, EGR3, FAM171A1, FBLN5, GALC, COL4A3, MIS18BP1, YME1L1, SHOC2, OBSL1, CXCL1, GALNT1, MAP1S, PAX5, OGDHL, TSPAN12, PPARG, SEL1L3,
HOMER1, MAGED2, FHOD3, CCNB2, KLK10, SAMD9, MCF2L, SLC39A8, ALCAM, GPM6A, SLC30A9, PRKACB, LBH, PTX3, SNAPC1, VCP, LDHB, AGRN, CLDN4, ARHGAP29, TACSTD2, TRPM4, NKX2-1, DHTKD1, SLC16A4,
PAEP, ANTXR1, CLDN3, ADGRL2, PLK1, ATP6V1H, MALL, GRB14, MTDH, TOP2A, PAOX, TSPAN8, PDZK1IP1, MYRF, CTR9, ARMCX2, ADK, SIK1, MGLL, KRT7, CUL4B, PCSK1N, AK1, NCAN, ALDH3B1,
DDAH1, NPR1, MFAP3L, ALDH2, TMEM243, GRAMD1C, ZDHHC11, CEACAM1, ITGA4, P2RX5, FOXC1, CASK, IL1RAP, CCN1, TMEM131, TRAM1, SPOCK2, IER3, TMEM135, JAG1, YPEL5, CIAO3, UBQLN2, SKAP2, TFPI,
ACSL5, CLDN10, PTP4A2, SMAD7, SKI, NUDT4, HS3ST1, ZNF277, CDKN1A, NFATC3, YTHDF1, SORL1, NPEPL1, ZBTB18, HS2ST1, ADAM10, PLAC8, DNAJB6, BGN, RUVBL1, ITM2C, DAPK1, DDIT4, RDH11, SPAG16,
TPM2, JMJD6, TMC6, KLK6, ARHGAP12, CEBPA, HNRNPF, GALNT12, POLG2, POLH, CCN2, NNT, CYFIP2, PROM1, SATB2, WASHC4, PLAAT4, DYNC1H1, RCN1, PLCB1, NRP1, USP6NL, EXTL2, MYO6, TBX2,
IDH1, CCDC85B, RPS6KA2, KLK11, LPCAT1, TSPYL5, PCDH9, SLC16A6, RAB40B, SLC39A4, FAM107A, TM7SF2, QPCT, UNC13A, SKP1, MALT1, EREG, STX1A, KLK3, INPP4B, BMI1, PDE9A, ID3, LY75

Down-regulated or lower (249):
CRELD2, S100A9, CDCA4, COL6A2, GNAS, CPQ, PHKA1, SNAI2, ZW10, PLPP3, ANXA5, PPOX, REEP1, F12, UBE2E1, TIMP3, AKR1B10, PLEKHA5, CFD, LXN, CIAPIN1, LOXL2, LAMC1, UQCR11, ROBO1,
ADAMTS5, MAPK6, CD9, RNASE1, HSPA6, TYMP, ARHGAP32, SUPV3L1, COL1A1, IRF6, NTS, ABHD3, TMEM165, FABP4, ITGAM, SPINK1, SERPINF1, GSTA1, CLGN, C1S, AIF1, FHL1, STIMATE, TNFRSF21, REG3A,
COL15A1, DCN, GATM, LST1, ISL1, SV2B, PTPRD, MKNK2, TAGLN2, NOTCH2NLA, SGK1, PDZRN3, ARID5B, EIF5A, KRT13, ZNF721, RTN2, SFRP4, MFAP5, SLC12A2, ENSA, SGCD, UFM1, TLE1, R3HDM4,
HLA-G, AKR7A2, PCSK6, BSG, HSPA8, ATF3, CLEC2B, PPL, TSC22D2, CCDC86, KIT, NRIP1, NUDT9, ADAMDEC1, SERPINA1, CALU, COL14A1, LPAR1, TMEM45A, CHST15, AKR1C1, KCNJ2, SPARCL1, RAD23B, NFKBIB,
IFI27, OSR2, COL6A3, APOA1, KRT6B, ZNF91, SLC16A1, CSRP2, XYLT1, IFITM3, PAK1, C1R, DDX17, FN1, CXCL10, EGFL6, MMP1, CD99, PEA15, IGFBP6, LYZ, CSF2RB, FBLN2, RGS5, DDX47,
FGL2, MXRA5, MAFB, RCAN2, SPON2, BCL6, CLC, IL1RN, MPHOSPH6, DCLK1, LRRC17, ERVMER34-1, ALDH1A2, GSDME, PTGS2, FIS1, CILP, NID1, CAPN6, SLC39A14, IFI6, APOB, MEIS1, EXT1, EIF5,
CHAC1, HSPH1, COL1A2, SCGB2A1, PRR15L, ASGR2, RYR1, CLEC7A, TPBG, SERF2, NUSAP1, FABP5, DNAJA3, FCGR3B, EMP3, COL6A1, MME, GJA1, KRT6A, PLXNC1, ANGPTL2, TIMM22, LSP1, GRIA2, CTSK,
HSPA2, SPRR1B, CYCS, ABL1, VTN, MGST2, LYPD3, CLEC3B, ASPN, FXYD3, KLF4, IL17RB, DLK1, S100A2, CSTA, ADM, ZNF232, PI3, MX1, FZD10, TMEM158, AKR7A3, ZFP36L1, PMP22, PVALB,
ATF5, CCN5, NUPR1, LAMA4, CHORDC1, PPIF, COL3A1, FOXN3, SAMHD1, GAS7, AKR1C2, SERPINB5, SFRP1, GREM1, GC, ARNT2, STC2, FBLN1, PXDN, PRR7, ANG, CLTB, NCF2, RNF187, PLAT,
STT3A, APOC3, TGFBI, PRDX2, MMP12, ENTPD1, TXNL4B, S100A8, SPOCK1, MAF, PRC1, DDIT3, PDGFRL, IFITM1, PLK2, OGN, TFAP2A, CXCL12, HILPDA, LMO4, NBEA, SLIT2, PLBD1, ARPP19
